Organism: Homo sapiens
Source: Harmonizome dataset CM4AI KOLF21J CRISPRi Gene Perturbation Atlas
Set type: gene perturbation
Association: gene-gene perturbation associations by differential expression of gene A following perturbation of gene B
Measurement: gene expression by RNA-seq

Increased expression (231):
ZACN, SULT1A4, CEP295NL, ASB10, SLC39A2, UNC45B, UBE2U, BAAT, TDRD9, MS4A15, OLIG3, KCNJ8, GJB1, SLC6A2, SCGN, MS4A4E, SLC26A4, CTRC, MAGEA2, IQCJ, SGPP2, WT1, MS4A14, TMEM71, UMODL1,
ALDH8A1, EMCN, FGF6, R3HDML, ABRA, PITX3, NLRP6, LPA, ZNF648, NR4A3, ITIH4, SULT6B1, GNRH2, LRRC63, PTK6, B3GNT8, FAM216B, TAS2R13, TAS2R19, AVP, PTGS1, OR14A2, CST11, SAXO4, STYXL2,
ELFN2, ALDOB, DDC, GBP1, TYROBP, ADGRG3, KRT86, SRGN, H1-6, SMIM38, TOMT, PRRT1B, C17orf113, ZNF593OS, LHFPL7, CIBAR2, MEIOSIN, TEX55, TAFA3, CALHM5, TMPRSS3, TFF2, MAGIX, IRF2-DT, TRIM60,
MAP1LC3C, OR2A7, PVRIG, SLC22A14, SLC22A16, WEE2, MS4A6E, IL31RA, NPIPB9, IL6, UGT2B4, GATA3, GATA5, MS4A5, RNF183, BEST3, LGSN, SAMD15, PGA4, SLFN11, LANCL3, IL1A, ITGB3, CDHR5, SCNN1D,
CPSF4L, SERPINB13, LMOD3, EFCAB3, EBLN1, CST7, PDCD1LG2, SIGLEC15, NIM1K, CRHBP, VAV1, DLX3, ZSCAN4, TIGD3, SEBOX, PCDH12, LMOD2, RGCC, URAD, TTC9B, ZFP92, FAM209B, EMP1, TTC16, HLA-DQA1,
TRIM50, C8G, CPA2, PRR33, LYL1, SLC32A1, NT5C1B, PCDHGB4, C5AR2, SMPD1, GPRC5D, IFITM10, CNR2, BCL2A1, C22orf31, CPTP, APOL1, ADAM29, SDSL, TMPRSS15, TEX35, RIIAD1, ITLN1, ALOX15B, CLCA1,
AQP8, RGS8, LYPD5, KCNA7, PRSS57, PCDHAC2, CPN2, CALML6, MAPK11, UBXN10, SLC2A5, TM7SF3, INHA, RNF41, MROH1, FAM114A2, PARP9, UBE3B, CCDC7, PF4, ARB2A, MRPS12, POLR2B, PTCH1, OTOF,
SHISAL2A, COCH, MTARC2, MSX1, ZDHHC8, TRPM3, DECR2, ZC2HC1B, SHBG, SERPINA5, ZNF791, GNG4, IGSF21, LCA5L, ADGRB3, CRLF1, C19orf12, RAB11FIP4, H3C10, BRD9, SMAD7, HSD17B11, UBE2J2, VPS16, DNAJC13,
MGAT4B, ADA2, RPP25L, KIF24, HNRNPA0, LRRC4C, LGI4, ACAD10, PRSS50, KLF15, CD38, UCP3, SPDYE17, AFG2B, IFT74, SRA1, OLFML1, MASP2, DAND5, SNAPC5, APLP1, TCEAL3, CHMP5, EIF4G1, DNAJA4,
EBNA1BP2, FGFR4, KLHL27, SERGEF, NPC1, TMEM9

Decreased expression (97):
LOC124903233, SLC22A6, LRRC10B, PSD2, ADAM21, RBM8A, DUSP26, TCEA3, OR56A1, STK31, KLKB1, NEU4, H3C13, CFAP206, LOC112694756, PHETA1, RASD2, LRRTM2, TMEM191C, NFAM1, KCNF1, TEX11, TEKT2, TMEM50B, PFN4,
SCNN1B, HLA-G, GPR146, PLA2G5, RAD9B, CDC73, TNK1, VWA8, VPS33A, MBLAC1, TLE2, PIK3IP1, NDUFS2, ZNF587B, DIABLO, RBPJL, ARMC7, GIPR, TMEM229B, WASHC5, ORMDL1, MRPL20, RPL37A, RAD54B, NCAPD2,
MRPL23, ARHGAP22, NDE1, YJEFN3, KRTAP5-11, C17orf75, TMEM233, GABRR3, AOC2, LINC02762, NSF, MGRN1, SORBS2, LCMT1, CD59, RNF128, SGMS2, CDH15, PSRC1, SNRPA, TRAPPC6A, NEDD8, TCL1A, QTGAL, YY1,
KANSL2, LRRC28, BTG1, GCHFR, ALDH1L1, ANG, ADAM23, POMGNT1, ESRRG, CLIC4, RACGAP1, LYST, RNFT1, BBS5, CD63, EMC7, RASSF1, KCNJ3, PLCD3, GRK5, SLC30A5, DICER1

Gene set: PLAGL1
pleiomorphic adenoma gene-like 1. This gene encodes a C2H2 zinc finger protein with transactivation and DNA-binding activities. It has been shown to have anti-proliferative properties, and thus thought to function as a tumor suppressor. In addition, overexpression of this gene during fetal development is believed to underlie the rare disorder, transient neonatal diabetes mellitus (TNDM). This gene is imprinted, with preferential expression of the paternal allele in many tissues, however, biallelic expression has been noted in peripheral blood leucocytes. A recent study reports that tissue-specific imprinting results from variable utilization of monoallelic and biallelic promoters. Many transcript variants differing in the 5' UTR and encoding two different isoforms, have been found for this gene. [provided by RefSeq, Oct 2010] (NCBI Entrez Gene Database, 5325)
